Organism: Homo sapiens
Source: Enrichr library LINCS L1000 Chem Pert
Set type: genes differentially expressed after treatment with a drug or compound
Resource: https://clue.io/

Up-regulated or higher (66):
- ADM (adrenomedullin)
- ARID4B (AT-rich interaction domain 4B)
- ATF3 (activating transcription factor 3)
- BAG3 (BAG cochaperone 3)
- BTG1 (BTG anti-proliferation factor 1)
- CHORDC1 (cysteine and histidine rich domain containing 1)
- CITED2 (Cbp/p300 interacting transactivator with ED-rich tail 2)
- CKS2 (CDC28 protein kinase regulatory subunit 2)
- CXCL8 (C-X-C motif chemokine ligand 8)
- DDIT4 (DNA damage inducible transcript 4)
- DNAJB1 (DnaJ heat shock protein family (Hsp40) member B1)
- DNAJB4 (DnaJ heat shock protein family (Hsp40) member B4)
- DUSP1 (dual specificity phosphatase 1)
- EGR1 (early growth response 1)
- EGR3 (early growth response 3)
- ETS2 (ETS proto-oncogene 2, transcription factor)
- FOS (Fos proto-oncogene, AP-1 transcription factor subunit)
- FOSB (FosB proto-oncogene, AP-1 transcription factor subunit)
- FOSL1 (FOS like 1, AP-1 transcription factor subunit)
- GSTM3 (glutathione S-transferase mu 3)
- H2AC6 (H2A clustered histone 6)
- H2BC12 (H2B clustered histone 12)
- H2BC12L (H2B clustered histone 12 like)
- H2BC5 (H2B clustered histone 5)
- HBB (hemoglobin subunit beta)
- HBD (hemoglobin subunit delta)
- HES1 (hes family bHLH transcription factor 1)
- HMOX1 (heme oxygenase 1)
- HSPA1A (heat shock protein family A (Hsp70) member 1A)
- HSPA6 (heat shock protein family A (Hsp70) member 6)
- ID2 (inhibitor of DNA binding 2)
- IER2 (immediate early response 2)
- IER3 (immediate early response 3)
- IER5 (immediate early response 5)
- IGF2BP3 (insulin like growth factor 2 mRNA binding protein 3)
- JMJD6 (jumonji domain containing 6, arginine demethylase and lysine hydroxylase)
- JUN (Jun proto-oncogene, AP-1 transcription factor subunit)
- JUNB (JunB proto-oncogene, AP-1 transcription factor subunit)
- KDM3A (lysine demethylase 3A)
- KIF14 (kinesin family member 14)
- KLF2 (KLF transcription factor 2)
- KLF6 (KLF transcription factor 6)
- MAFF (MAF bZIP transcription factor F)
- MAGEA3 (MAGE family member A3)
- MAGEA6 (MAGE family member A6)
- MARCKS (myristoylated alanine rich protein kinase C substrate)
- MYC (MYC proto-oncogene, bHLH transcription factor)
- NFKBIA (NFKB inhibitor alpha)
- NR3C1 (nuclear receptor subfamily 3 group C member 1)
- NR4A1 (nuclear receptor subfamily 4 group A member 1)
- NR4A2 (nuclear receptor subfamily 4 group A member 2)
- PER1 (period circadian regulator 1)
- PPBP (pro-platelet basic protein)
- PPP1R15A (protein phosphatase 1 regulatory subunit 15A)
- PRPF4 (pre-mRNA splicing tri-snRNP complex factor PRPF4)
- RGS1 (regulator of G protein signaling 1)
- RHOB (ras homolog family member B)
- SLC2A3 (solute carrier family 2 member 3)
- STC1 (stanniocalcin 1)
- TICAM1 (TIR domain containing adaptor molecule 1)
- TIPARP (TCDD inducible poly(ADP-ribose) polymerase)
- TNFAIP3 (TNF alpha induced protein 3)
- TSC22D3 (TSC22 domain family member 3)
- TUBB2A (tubulin beta 2A class IIa)
- WASHC4 (WASH complex subunit 4)
- ZFP36 (ZFP36 zinc finger CCCH-type)

Down-regulated or lower (51):
RARRES1, TUBB6, RPS11, MMP7, EFEMP1, PPP3CA, IGHM, IL13RA2, RGS13, JADE2, RBPMS, SFTPA2, PTGS2, ODAM, SLC5A6, SDC2, USP7, DKK1, CHGB, CPA3, LMO3, SATB1, CRYBG1, TAX1BP3, CAMK2N1,
SEPTIN11, MGP, HSD11B1, JCHAIN, CEACAM5, CD47, CLCA4, GREM1, NDRG2, SCGB1A1, CYP4B1, ALDH1A3, CDK19, OLFM4, ASAP2, ATP6V0E1, CRK, GABRP, RPL37A, AMIGO2, HGSNAT, APP, CEACAM1, AKR7A2, CSTA,
TMEM100

Set: LJP006 SKBR3 3H-QL-XII-47-10
